Organism: Mus musculus
Source: Enrichr library HDSigDB Mouse 2021
Set type: gene signatures collected for Huntington's disease research
Resource: https://www.hdinhd.org/

Genes (972):
Lair1 Dcn Hspd1 Ptpn6 H2bc6 Hp Slc2a4 Eva1b Vnn1 Mecom Klk1b3 Gmfg Tgif1 Dbi Fndc11 G0s2 Slc22a2 Ptbp1 Itpkc Hebp2 Tmem236 Prg4 Ripor3 Nedd9 Fxyd3
Ifrd1 Tmem100 Smco4 Plscr1 Tmc8 Laptm4a Inpp5d Rarres2 Bcl2l11 Sptssa Rps8 Plaur Dsc2 Eef1akmt3 Rhoc Usp53 Hoxc10 Adgrg3 Slc15a3 Slc25a30 C5ar1 Hes7 Serp1 Fam89a Upk1b
Pim1 Btg1 Tent5a Bach1 Tlr8 Spmip10 Gng5 Taf3 Tram1 Polr1h Ccl20 Kcnj15 Lta4h Tagln2 Tmem92 Srarp Rab32 Lbx1 Chpt1 Prkx Rfx4 Stk38 Gja4 Rilpl2 Hmgn3
Apod Tesl2 Per1 Emp3 Dcaf12 Rgs18 Lims1 Cpq Tinagl1 Fzd9 Tgif2 Ccnl1 Spink8 Pxmp2 Il1rl1 Pla2g2a Pou4f2 Copz2 Cstb Yes1 Lrrc32 Slc2a5 Cebpb Ms4a7 Irf7
Rps27l Rab3il1 Efnb1 Tnfaip3 Smarca1 Ubtd1 Nanos1 Fam20a Rbms2 Wnt3 Mthfd2l Mybpc1 Tab2 Fance Dnajb1 Hscb Tmem45b Rack1 Tcea3 Gpx1 Kdf1 Icam2 Ybx3 Lypd3 Fbl
Cdc42ep5 Med26 Hspb2 Fbxo5 Ung Tbx15 Cmtm3 Smad4 Gsx1 Cnn2 Grb14 Mmp9 Rps6 Poglut2 Bag3 Cgas Ccr2 Plod2 Arpc1b Plpp1 Irs2 Fgr Pear1 Capn2 Evc2
Snap23 Cmtm6 Rgs1 Szrd1 Wbp1l Olah Gna13 Sdc2 Ier2 Vasn Sertad1 Cdc26 H2bc15 Rps7 Hvcn1 Rpl35rt Otos Cd53 Ing1 Sarnp Mthfd2 Mdfi Ms4a4a Tlr5 Rps17
Tpt1 Mad2l2 Mapkapk2 Pygl Fkbp5 Crabp2 Phlda1 Clec4d Rpl13a Lrmda Coxfa4l2 Btg2 Wnt3a Foxa1 Ahnak Rnf217 Tnfrsf12a Sash3 Dedd Map2k3 Dmrtc1a Wnt6 Prss23 Npc2 Lrif1
Fgl2 Ccdc102a Rbm48 Jmjd6 Fgf2 Pla1a Lrrc25 Herpud1 Tut7 Stat5a Rbm47 Kcne4 Malt1 Ly6g6c Card6 Btf3 Nid1 Ankrd37 Bnc2 S100a10 Atp8b4 Spg21 Gdf15 Ginm1 Gabrr2
Rbm17 Agfg2 Cfd Casp7 Pcgf1 Hdgf Flt1 Pitx1 Pcna Shox2 Atoh8 Meox2 Fzd2 Frat1 Emcn Cpne3 Ccng1 Pnp Soat1 Rpl10-ps3 Ogn Hspa1a Meig1 Eif2b2 Runx3
Myh7 Hk2 Anapc16 Clec1a B4galt4 Cklf Anxa3 Cdk2ap2 Rasgrp4 Ctnnal1 Pttg1ip Tfec A4galt Cxcr1 Gpr4 Tbc1d2b Fosl2 Tyrobp Mgam Hnrnpc Pou4f1 Rpl34 P4ha2 Srpx2 Adgrg2
Rnf144b Six2 Map3k8 Stip1 Mxi1 Klf2 Hk3 Tlr2 Ramp1 Cib1 Syk Anxa5 Rnf7 Cfi Zc3hav1 Higd1b Icam1 Arhgef19 Plbd1 Lyve1 Prkd3 Hspa1l Tmem150a Prrg4 Btk
Pxdc1 Gypc Omd Trip10 Ripk2 Cxcr4 Rab13 Klhdc7a Ifitm1 Phyhd1 Otp Hif3a Elf4 Pgm2 Ndufb4 Ang6 Cd63 Cd68 Prok2 Rpf1 Vasp Ranbp3l Wwtr1 Trmt112 Clec7a
Pcdh18 Zc3h12a Chic2 Casp1 Pik3r5 Gabre Slc6a13 Itprip Foxc1 Hspa1b Csf1r Anxa2 Sbno2 Hnrnph3 Hnrnph1 Maf Slc43a1 Jchain Vmo1 Foxd4 Pth1r Tm4sf1 B2m Emx2 Tmem106c
Hand2 Pmf1 Fpr1 Ubap1 Bmp5 Mcemp1 Gpsm3 Samsn1 Baiap2l1 Gpc4 Pecam1 Ncf1 Atf4 Foxo1 Rps3 Cxcl3 Sntg2 Cks2 Vamp8 Rps23 Prdx1 Mob3c Dapp1 Irf8 Nfe2l2
Cebpg Ppp1r3b Rnf149 Hsd17b7 Bcl2 Klf4 Tcirg1 Dera Srp14 Casp4 Ints12 Myl12b Gnrh1 Mrps6 Tor4a Ybx1 Inhbe Stox1 Epha2 Pacsin2 Ncf2 Ptger2 Tpd52l1 Rreb1 Sytl4
S100a11 Cep112 Fmod Eps8 S100a4 Ezr Hand1 Rplp1rt Cst7 Nupr1 Rep15 Bmyc Sh3tc1 Elp4 Hoxb2 Elf1 Wdr45 Bmf Bccip Cxcl16 Smpd2 Pcbp1 Hoxb7 Ppil4 Ikzf1
Adamts2 Samhd1 Rps18 Lhx2 Rab24 Rpl35a St7 Tbxas1 Rab20 Edn1 Gmpr Ptprc Tnfrsf1b Ddit4 Safb2 Mgat1 Abcc4 Sox1 Lsmem1 Irf1 Ccdc107 Trip4 Cwc15 Fkbp7 Mrps31
Gimap3 Crabp1 Rpl6 Slc4a11 Fezf1 Mnx1 Klf6 Fndc3b Dram1 Runx2 Angpt2 Tmem176a Rps25 Tnfrsf11b Podxl Atp11c Chordc1 Hsbp1l1 Hlx Rpl23 S100a9 Maff Ccdc69 Tnfrsf10b Rpl5
H2bc21 Dancr H2bc14 Lrrn4cl Tmem176b Plekhf2 Tubb6 Sult1b1 Ifitm2 Ephb4 Cd7 Twist1 Ppbp Tbx3 Clu Cd302 Emilin2 Marchf3 G3bp1 Tgfbr3 Ifitm5 Usf2 Tbx5 Irf2bp2 Birc3
Sqor Clec4e Ltbr Nlrp6 Mpig6b Rflnb Phldb3 Slc38a2 Akna Ly96 Crem Cdkn2b Snrnp48 Manba Nos3 Fes Spr Galm Smagp Lats2 Gimap4 Pnrc1 Ubald2 Perp Ccar1
Rpl12 Klf15 Arl6ip6 Il6 Sla Cldn5 Serping1 Eif4ebp1 Retn Slc7a2 Tceal9 Folr2 S100a8 Il17rb Sipa1 Id1 Polr2h Rps11 Serpinh1 Mknk2 Cyp4b1 Parvg Fli1 Fyn Arfgap3
Otud1 Rela Piga Slc6a12 Nfkbiz Fxyd5 Cdk2 Gsdmd Osr1 Slc39a12 Snx20 Rpl39 Gas1 Cnot8 Slc16a12 Rps15a Aldh2 Odad3 Rap1a Rps16 Sap30 Ninj1 Tnip2 Mex3a Eif3e
Rps4x P4ha1 Adgrl4 Metrnl Pkd1l1 Stom Myo1f Trim38 Lrrc3 Serpina5 Cxcl5 Ttc38 Lcn6 Gfpt2 Barx1 Ifngr1 Hhex Osbpl11 Herc6 Zbtb2 Rit1 Foxd1 Aldob Rsad1 Pdlim4
Prx Mpzl2 Tiparp Ccnd3 Pard3 Tspo Prickle3 Dnase2b Srgn Ptges Uimc1 Tmt1b Slc7a7 Slc50a1 Gal Smad6 Slc5a3 Gli1 Anpep Rpl22 Lcn10 Ncf4 Kank2 Bloc1s5 Lamb2
Rassf1 Ceacam2 Slc11a1 Nxn Whamm Tle1 Marveld3 Dhrs3 Dnajc1 Cd40 Sp100 Gnai3 Larp7-ps Csf2ra Calcoco2 St6galnac3 Nub1 Tgfb1 Arhgap42 Trim12a Slc13a4 Irak3 Alox5ap Ctf1 Cd300lb
Slc22a8 Plod1 Mlkl Rpl19 Rfx2 Aup1 Rpn2 Dram2 Mcl1 Tal1 Laptm5 Hilpda Rai2 Clic1 Sesn2 Tmem238l Mitd1 Arhgdib Pf4 Evi2 Aen Tmod3 Rpl36 Lcp1 Lamp3
Hsd11b2 Cyba Plin2 Nr2f1 Ppic Rcn3 Rbms3 Foxf1 Emp1 Pon2 Colgalt1 Rnf114 Csrnp1 Otulin F10 Rpl17 Lilra5 Ano2 Smndc1 Tmem44 Hspe1-rs1 Zfp36l2 Cnbp Lsm10 Pnrc2
Cmtm7 Gadd45b Adi1 Sesn1 Lyar Klhl6 Rab27a Il10ra Cd300c Pus3 Gtf2e2 Cd34 Fxr1 Cd300a Rps13 Rnase6 Sema3f Ddah2 Fcgr2b Snhg3 Cda Cfhr4 Bnip2 Hes1 Plxdc2
Naaladl1 Myct1 Pdgfrl Il18 Stx11 Yap1 Six4 Nostrin Sack1g Trim6 Uxt Il1r2 Lmx1b Smox Fam167b Ost4 Alkbh1 Gpr160 Ccdc160 Arid5a Mir100hg Ctsc Ppp1r18 Grtp1 Fermt2
C1qa Cd48 Mettl18 Tead2 Cdc42ep4 Rab29 Stard10 Ugdh Cldn7 Mlph Prcp Lsm6 Rbm38 Vamp5 Ebi3 Ffar2 Rpl11 Nfkbia Casp6 Stxbp2 Phf21b Bcar3 Mgst2 Fbxo8 Rpl27
Slc43a3 Hspb1 Syf2 Rpl14 Adam28 Naca Mmp19 Il15ra Tle3 Hnrnpa2b1 Id3 Rnaseh2c Ufd1 Dsc3 Smim3 F11r Nfkb2 Ccdc174 Tmem243 Itga11 Rgs2 Smim20 Gadd45g Selenok Chsy1
Tsen34 Eci3 Hnrnpf Pax1 Thap2 Gkap1 Rassf8 Msx1 Rpl21 Zmynd8 Bdh2 Dok1 Fchsd2 Pcolce Cdkn2c Higd2a Cystm1 Cd163 Epor Bcl6 Kynu Zfp36l1 Clec12a Sptlc3 Nkx2-5
Pcbd1 Cebpd Prelid3b Nedd4 Oscar Rps24 Pax9 Fbxo17 Rcc1 Nfatc4 Pstpip2 Sat1 Fam107a Dio3 Nkx6-1 Nr2f2 Rpl4 Tsku C3ar1 Nfil3 Adgrd1 Slpi P3h2 Itga10 Dock6
Tsc22d3 Lactb H2bc12 Isyna1 Vsir Dhrs4 Cyyr1 Cd86 Lin9 Hyal2 C7 Cdkn1a Taf12 Gzmm Hcls1 Fcgrt Nxt1 Rhoq Tmem71 Ppm1n Il2rg Ufc1 Nags Tec Dse
F13a1 Eef1a1 Hmgn5 Trim8 Slc26a7 Efna4 Gem Cfb Acvrl1 Tmed5 Rasd1 Itpkb Sertad3 Smtnl2 Hspb9 Frat2 Ctss Tfpi Ppp1cc Aff1 Gdf1 Lef1 Slc16a3 Zbtb5 Cd4
Tent5c Foxf2 S100a6 Marco Esam Hcst Arhgap15 Mob1a Gng11 Cxcr2 Slc52a3 Fam43a Proser2 Ccn4 Paqr5 Junb Pcdhb22 Runx1 Mras Cox6b2 Zbtb8b Rpl30 Nectin2 Ppp4r3a Socs3
Rpl27a Ikbip Hspb8 Ahsa1 Rpl22l1 Egflam Il13ra1 Il18rap Serpind1 Ankrd22 Eya2 Kdelr3 Bmp6 Slc3a2 Plac8 Fbln1 Mrc1 Rufy1 Pycard Tnfrsf1a Atf1 Pros1 Lhfpl2 Adam33 Ccl2
Itgam Rpl26 Bri3 Kat8 Fcer1g Slc2a1 Chek2 Rhbdf2 Gper1 Rps27 Nfe2 Smtn Gmnn Gjb2 Slco4a1 Dsp Topors Azgp1 Sh2d4a Six1 Afap1l1 Adm

Gene list: HD Up-Regulated Genes In Human Prefrontal Cortex PMID29375298
Study: PMID:29375298
